Dapiprazole
Homo sapiens, Harmonizome dataset DeepCoverMOA Drug Mechanisms of Action

Link: https://pubchem.ncbi.nlm.nih.gov/compound/3033538
Set type: drug perturbation
Association: gene-small molecule associations by differential expression of gene following small molecule perturbation
Measurement: protein expression by mass spectrometry

High expression (99):
ZNF160, FN1, CORO1A, TSLIG1, CELF1, VIM, DCLRE1A, ENO1, HES1, MSH5, STARD4, DDN, IFFO2, SYT17, POLR1H, CHST15, NOTCH3, ZNF696, ALDH1L2, MBOAT1, ICOSLG, RAB27B, CRTC3, HINFP, CCND3,
TSPAN9, EVA1C, DEPDC7, NCKAP5L, COL13A1, CTTN, ZNF652, DCAF10, DESI2, KRT8, HIPK1, C12orf57, SOX7, CCP110, ATXN7L3B, CA8, KLHL29, COX16, YAE1, ACSL6, PWWP2B, VAMP3, CYP2U1, MLF1, RTN4RL2,
CR2, AXIN1, SPDL1, FGF19, ZNF618, CDKN3, FGFR1OP2, ZIC2, RXYLT1, ZC3HAV1, UNC13A, EPC1, TSR3, NUFIP1, RCHY1, MEX3C, CMC1, NFE2L2, GLRX, TFAP2C, CDC25A, S100A5, ZNF516, PANK1, KLHDC3,
BTG3, SYK, CDCA4, HIPK3, SLC25A29, RASSF5, TMEM177, B4GALT3, ARL6IP1, ODF2L, ARL16, TM7SF3, DNMT3B, NECTIN3, SPTB, RGS19, ATG4D, CECR2, IFNAR1, SLC22A23, CEBPA, LRFN4, ST3GAL4, ABLIM3

Low expression (99):
NALCN ALPK3 SEPTIN4 MYL11 MYH7B SMC1B SLC30A6 SUMO1 TMEM175 XIRP1 RPL26 TBX3 CKM PIP RNF4 SET CAV2 KIAA1210 LRP10 EPHA4 PCTP BAZ2B LMBR1 JAGN1 DNAH9
ASB8 ARG2 MT-CO1 PAQR7 SOCS2 CDKN1B ATP9A HIPK2 MTHFR PEX7 ZNF175 TRIM38 ELFN1 PABPC1 ATP5IF1 DTX2 OPTN YBX3 ZDHHC23 SS18 ZNF729 BRD7 KDELR2 RNF146 FJX1
BCO2 MFSD6 TTC9 SEC23A PSMC1 TST CEP57 PKM RPL29 KLK7 RHOD SVIP TIMP3 TMED2 AGPAT1 RPL18A ICAM1 ABCA7 PSMD7 KCNK1 TIMM10 PECR CASZ1 MOB1B ZNRD2
ACTA1 ZDHHC9 TMEM59 RPL31 CD274 CHRD MYH9 TRIM68 AARSD1 STK16 RABEP2 SIDT2 LETMD1 CCT3 PCNP RAB26 UST GEM PDIA3 HINT2 CYBA GGT2P TACSTD2 EZR
